Set: Bosentan (hydrate)_NCI-H2122
Species: Homo sapiens
Database: Harmonizome dataset Tahoe Therapeutics Tahoe 100M Perturbation Atlas
Description: Bosentan (hydrate) perturbation in NCI-H2122 cell line (Tahoe Therapeutics)
Set type: drug perturbation
Association: gene-drug perturbation associations by differential expression of gene following drug perturbation
Measurement: gene expression by RNA-seq

Increased expression (100):
VIM HSP90B1 GAPDH IMMP2L ZNF292 HSP90AB1 RERE MT2A PRRC2C LDHA PIAS2 ENO1 MYOF PHC3 ETNK1 ZEB1 PAN3 TTC17 GBE1 KDM6A DNAJC5 ATRX HNRNPA2B1 NCOR1 TTC3
THOC2 MED13L CXCL8 TANC2 B4GALT5 FAM13A BNIP3L NDRG1 KMT2A CANX PTMA PLOD2 EIF1 RACK1 SETD5 MAP4K3 ANKRD17 STRN3 RPLP0 VPS13B LOC112694756 PABPC1 RPL11 HSP90AA1 RPS12
RPS27A NAMPT APP IGF2R REV3L DST PDE10A HNRNPC NKD1 TRIO CDCP1 NFAT5 RPS3 ARHGAP5 GLG1 RPL26 AKAP12 KCNMA1 AP3B1 FNDC3B RPS14 ITGB1 RPL30 RPS6 RBPJ
LPP SERPINE1 G3BP1 BTAF1 HSPD1 DSCAM TPT1 ACTG1 AKAP9 RPL37A NEBL CD44 NPEPPS HDAC9 DPYD KMT2E RPL12 HSPA5 RSL24D1 ZMYM2 PRELID2 BIRC6 SLC38A2 RPL31 RBM39

Decreased expression (79):
GRB10, SAMD4A, MYO1E, CEMIP, LMO7, SEMA3C, ATOSA, LAMB3, IFIT2, SLTM, FTH1, BACE2, MACF1, ITGA2, ASAP1, SMURF1, MGAT5, TXNRD1, COL6A3, VCL, PICALM, ANXA2, ERBIN, FTL, FN1,
LRRFIP1, GPRC5A, AGAP1, MMAB, EGFR, P4HA1, MAP4K4, SLC38A1, SGIP1, ERO1A, FNDC3A, JMJD1C, PDE4D, INHBA, B2M, RICTOR, USP34, PARD3, ZFAND3, PTK2, DOCK5, UBE2D3, WSB1, SPAG9, EFNA5,
AHNAK, NF1, PKM, TMTC2, EXT1, RUNX1, PTPN12, ERC2, RPL35A, ASPH, CSNK1A1, CTNNA1, ANKRD12, SMYD3, ANXA1, NALF1, KMT2C, RNF213, RSAD2, COPB1, RPL7A, KANSL1, HM13, AGO2, GOLGA4,
DYRK1A, GOLGB1, ZC3HAV1, MAGI2
